Gene list: GPR110 knockdown 96h A549
Species: Homo sapiens
Database: Enrichr library L1000 Kinase and GPCR Perturbations
Set type: genes differentially expressed after knockdown, knockout, mutation or overexpression of the named gene
Resource: https://clue.io/

Up-regulated or higher (300):
LOC81691 NIT1 LLPH ANKRD40CL TLX3 NMBR HOXA5 GLP1R SPG7 XYLB LOC729799 FAM13C DUX4L8 NRG2 RUNX1T1 NPY2R ZNF81 ADAM23 PSG11 UTRN TLE2 PPP1R11 NR6A1 TRIM27 PTH
C8orf44 MGC4859 LILRP2 HS6ST1 ADCY1 AKIRIN2-AS1 H1-1 ANKRD36BP2 BMX DGCR6L NVL IL2RA CFAP68 HEATR6 ZNF207 TRADD ESM1 FERRY3 GBX2 MTRF1L GAL CCZ1 OR10C1 HMCES MYT1
RAD51 ARHGEF15 AVPR1B PKD2 PPY2P SIGLEC6 IQCH MRPS18C GLRA3 ATF6 PDHA1 BTN2A3P CASQ1 SPTLC3 LOC100131510 NKIRAS2 GREB1L STEAP4 CRYBA1 TNFRSF4 MYH6 GFI1B NEB RFX3 TBX1
SKI ARHGAP6 ELAC2 DKFZP547G183 KLF12 EDN2 AAMDC TNK2 RALGDS GLRX ZNF614 FRYL ZC3H3 NPIPA1 WNT1 SPTB LY6G6C LRCH1 EFR3B EBI3 THAP9 MTNR1A COQ8B RBM12B EID1
SLC4A5 KCTD17 ZSCAN26 LOC145678 TNFRSF11A TGFB2 GPALPP1 PSTPIP2 GON4L SLC16A10 FAM135A GOLGA2P5 HNRNPA3P1 TNFAIP1 ZNF839 CUX1 GPR135 RSF1 MCM3 DENND6B LOC51145 IL9R PHKA2 MYH1 MOGAT2
UCP2 TAL1 HES2 CCDC121 AFF2 COXFA4L2 ASIP ZNF205-AS1 MUM1 TBX5 OR2J2 MYCNOS LCMT2 SLC11A1 GNAT2 CCNP QTRT1 FRY PCDHGA11 ZNF214 ISG20 TJP3 RRS1 HTR1A PRKCG
SH3TC2 EDDM3A SMARCC2 SPICE1 CACNA1S ZNF471 ACOXL ZNF394 TRMT61A PSORS1C1 RUNX1 KRT35 NME6 H6PD IL21 TAF1 SSX3 ATP1B4 YWHAZ GSC2 GAGE1 PRKN PKNOX2 MBD1 ZNF343
SLC4A10 TRIM10 KLHL35 MAP4K3 HFE NANS HOXA1 NCOA2 PTH1R EDA ZNF221 ACKR4 PDE4C HTR7P1 TBC1D30 RARS1 PPARGC1A TUB PPP1R17 MASP2 LPL SEMA6A IFT56 ZFHX2 IMPG1
ETV3 PRO2964 ELL2 TEX13B ZC3H7B P2RX4 LOC100130741 SNTG2 UCP1 RBMXL2 MAGEB4 HOXA2 SLC66A1 ZNF814 AFAP1 HESX1 DCAF13 GPR52 PFKFB2 CEP162 HRH3 ACSL6 LRRC19 KIF24 DESI1
ERICH1 PTGIR TDRD3 AMBN PRP4K IL5RA FAM215A TH ARFGEF1 FAM186A RAPGEF3 LTK POLR2E ATG12 DRICH1 ZNF674 SLC6A5 VENTXP1 PAX1 TRIO TRPM6 ZFYVE16 PRY GPR21 RAB9BP1
NBR2 MGC13053 TMA7 CCDC144A CYP2J2 HS3ST3B1 MCF2 MC1R CLCA3P UBA7 ST3GAL2 NEIL1 OR2S2 IL12B MED9 VRTN ZNF268 FOXD3 SEC14L4 PRO2012 NOTCH3 CHRNB4 PCDH11Y CD28 SREK1IP1
INVS NPHP1 TUG1 DELE1 LINC01565 MYO7B GTF3C5 SYT12 KIR3DX1 ACOX3 WNT2B SLC37A1 CSRP3 PODNL1 EVI5 MAPK11 RARS2 PTPRR IFNA16 DHX34 OR2H1 MYOZ2 KCNS1 RPL7 SCAI

Down-regulated or lower (300):
ABCB7 ABCG4 ADAM20 AGPS AHCYL1 AKAP11 AKR1C3 AMIGO2 ANAPC13 ANKLE2 ANP32A ARHGEF1 ARNT ARRB1 ARSF ASAP3 ASPHD1 ATAD3A ATG10 ATG4B ATP1B1 ATP6V1G2 ATP8A2 ATP8B4 B3GAT3
B3GNT4 BBS7 BCL2L10 BIRC5 BLVRA BORCS8 BPNT2 C11ORF48 C2orf72 C3orf52 CAB39 CACNG1 CAND2 CARHSP1 CD44 CD82 CDC37L1 CDC40 CDCA8 CDK2AP1 CDK5R2 CDK7 CDR2 CDR2L CDS1
CEBPG CEP55 CHAF1A CHST3 CIRSR CKAP5 CLCN4 CLDN6 CLTA CLTB CNGB3 COPS8 COQ2 COX6A1 CRYBB2P1 CRYGC CSNK1G2 CSRP1 CTCF CWF19L1 CYLC1 CYP20A1 DCAF11 DDO DIPK1A
DLG4 DNAH2 DPEP3 DUOX1 EBP ECT2 EEF1A1 EIF1 EIF3F EIF3K ELAVL2 EPHA1 EPHX3 EXO1 FAM110D FAM53B FAT1 FOXM1 FOXRED2 FPR3 FUT5 FUT7 GALNT2 GDF15 GEM
GGCX GLB1L GLRA1 GOT2 GPN2 GPR65 GPX1 GPX7 GTF3C3 HABP4 HAND2-AS1 HMGB1 HS3ST1 HSPBP1 IGFALS IL24 IRAK1 KAT8 KDM4A KDM4D KIAA0040 KIF4A KIF5C KLHDC10 KLHL7
KPNA3 KRT38 KSR1 LARP1 LGALS4 LIN7B LMO1 LOC100507284 LPCAT3 LRP1 LSM14A LSM5 MAB21L2 MADD MAF MAGEH1 MALL MAMLD1 MAP6D1 MAPK13 MAPKAPK2 MARCHF7 MARCO MAZ MCTS1
MECR MED27 MED31 MEPCE MEST METTL22 MGAT1 MKLN1 MLEC MRC2 MRM2 MRPS14 MYO7A MYOZ3 N4BP2L2-IT2 NACA2 NECTIN2 NFATC1 NHEJ1 NIN NIPBL NNT NOL9 NPC1L1 NPR2
NYNRIN OR1A1 ORMDL2 PAK4 PCBD1 PCCB PCNA PCSK2 PEX5 PHF11 PHF7 PHTF1 PIGQ PIGV PIK3CB PKMYT1 PLK4 PNMA2 POLR2L PPY PRKCA PROC PRPF19 PRSS1 PSMA4
PSMA5 PSMC3IP PTGDR PTPRG PTPRJ PUF60 RCC1 RCE1 RETREG3 RFX7 RMI1 RNF187 RNF8 RNPEPL1 RPL23A RPL30 RPL39 RPL9 RPS10 RPS15A RPS18 RPS23 RPS24 RPS28 RPS29
RPS3A RRH RXYLT1 SCARB1 SCYL3 SEC24D SERPINB3 SESN1 SHBG SHCBP1 SIDT2 SIPA1L3 SKP2 SLC25A12 SLC25A40 SLC35A5 SLC35C1 SMAGP SMC2 SMG6 SNX16 SNX7 SP140L SPRR3 SPTBN2
SRC SSTR1 STK24 STXBP3 SUCLG1 SUMO4 SYNGR2 SYNJ2 TACC1 TAGLN2 TBC1D10B TBL2 TENT4A THAP10 THUMPD1 TIMM10 TINF2 TMCO1 TMEM131L TMSB10 TNFRSF1A TNK1 TOP3A TPI1 TPT1
TRIB3 TRIP12 TRIP13 TTC23 TTK TUBA1A TUFM TXN2 TXNRD1 TYMS USP11 VWA7 ZBTB14 ZBTB48 ZKSCAN7 ZNF146 ZNF227 ZNF32 ZNF507 ZNF536 ZNF574 ZNF672 ZNF747 ZNF783 ZWILCH
